Organism: Homo sapiens
Source: Harmonizome dataset LINCS L1000 CMAP Chemical Perturbation Consensus Signatures
Set type: small molecule perturbation
Association: gene-small molecule associations by differential expression of gene following small molecule perturbation
Measurement: gene expression by L1000 assay

Increased expression (2):
- COG7 (component of oligomeric golgi complex 7)
- TCTA (T cell leukemia translocation altered)

Decreased expression (2):
RPS5, HMG20B

Gene list: ethylbenzene
An alkylbenzene carrying an ethyl substituent. It is a constituent of coal tar and petroleum. (Chemical Entities of Biological Interest Ontology, CHEBI_16101)
